Organism: Homo sapiens
Source: Harmonizome dataset Carcinogenome Chemical Perturbation Carcinogenicity Signatures
Set type: small molecule perturbation
Association: gene-small molecule perturbation associations by differential expression of gene following small molecule perturbation
Measurement: gene expression by L1000 assay

Increased expression (27):
NOTCH1, MAMLD1, CASP2, GSTZ1, PPARG, PFKL, SNAP25, STIMATE, IKZF1, PRR15L, ST6GALNAC2, IKBKE, TLR4, NUCB2, EIF2S3, LOC122526780, CCL2, SUCLG2, JADE2, GPER1, ANO1, WDTC1, GPX4, ICAM1, TIPRL,
ADAT1, ZNF253

Decreased expression (13):
CCNB2 CNDP2 LDHD KDM3A HMGCS1 CDC25B CANT1 SSBP2 EGF IPO13 NRIP1 PRSS22 PTPN13

Gene set: CRCGN012_HEPG2_24H:L24
urea 1.31 um perturbation at 24 h in HEPG2 (Carcinogenome)
